PDIA6
Homo sapiens, Harmonizome dataset CM4AI KOLF21J CRISPRi Gene Perturbation Atlas

protein disulfide isomerase family A, member 6. Protein disulfide isomerases (EC 5.3.4.1), such as PDIA6, are endoplasmic reticulum (ER) resident proteins that catalyze formation, reduction, and isomerization of disulfide bonds in proteins and are thought to play a role in folding of disulfide-bonded proteins (Hayano and Kikuchi, 1995 [PubMed 7590364]).[supplied by OMIM, Mar 2008] (NCBI Entrez Gene Database, 10130)

Set type: gene perturbation
Association: gene-gene perturbation associations by differential expression of gene A following perturbation of gene B
Measurement: gene expression by RNA-seq

Increased expression (266):
PPP3R2, XCL1, NEU4, GPR21, ADGB, GCKR, TRPV5, BAAT, CACNG1, GNAT3, GNAT1, GMFG, RGPD1, DMRTC1B, AIFM3, KNG1, SERPINA10, TMEM176A, PDIA4, PRSS41, PON1, UNC13C, GRXCR2, TM4SF20, OR10A2,
APLN, FCGBP, PARP16, CR1, SMC1B, HLA-DPA1, THSD1, KLLN, SP6, CHRNB3, FAM181B, HIC1, NR4A3, OTOL1, SPDEF, KRTAP13-4, RDH16, TSHZ1, MYO16, DPPA3, KYNU, SPDYE11, RIMBP3C, HIPK4, PNOC,
NPIPA5, GNRHR, LRRC63, HBM, B3GNT3, HSP90B1, ICAM2, SPATA31G1, STAT1, ZNF726, RIPK4, SPI1, RHCG, HEY1, ASB4, HSPA5, TSPAN1, GCSAM, ARMCX5-GPRASP2, ZNF705B, SLC7A14, TTLL13, DPEP2NB, LINC02268, RPS21-DT,
FYB2, CPHXL, STPG3, TMEM225B, RTL5, DNAAF8, CCDC198, DEPP1, HTD2, C4orf50, SYT15, GDF9, C3orf80, AGT, DSG1, CHRD, TNFRSF18, PCDHB10, MAP1LC3C, OR2A5, DNAI2, FAM3B, PLVAP, TSSK4, GOLGA6L4,
MEOX1, HAL, SAMD15, VCX3A, ZFP3, GJD2, OSCP1, C1QTNF2, CFAP43, SH3TC1, PDE1B, CYP3A4, TMEM236, MYT1L, ASCL2, BMX, RESP18, AQP3, ANKRD61, HSPA1L, NOX3, CDHR1, RTBDN, C3orf18, ERICH6B,
HOXD3, PCDHGA2, LMOD2, PIH1D2, CEBPA, DUSP28, ZNF366, NPPA, FNDC9, KCNK2, BRDT, CT55, RGS13, EDN2, EDN1, LCT, HELB, ALOXE3, ISL2, IL18, MOK, CDH26, CCNI2, NYX, FAIM2,
PLA2G2A, MEIS1, MEIS3, DRC1, ZPBP, CCDC177, CCDC175, RGS8, OR4D1, ANKS4B, KLK11, PCDHA13, TEX12, KLK5, CHRNA1, HLA-DQA1, CHIT1, CALR3, RASL11A, ZNF750, GDPD3, LRRC46, ECE2, LPO, CETP,
CYP2J2, CHRM4, WBP2NL, FUT6, POTEE, AMER2, PAGE2B, LPAR5, TBC1D28, EPN3, ANKRD2, GRAP2, STOML3, FLNC, RP1, TNS2, NXF2, PPP1R3D, GABRG1, A1CF, SERF1B, PARP15, TBC1D21, HSPB2, LPA,
CHRFAM7A, TBPL2, RORC, CALML6, CDC42BPA, TMEM150B, SYNGR1, ZBTB47, ITGA10, POPDC3, FCRL5, MCM8, ZNF426, KCNAB3, MYH7B, RBM8A, RNGTT, SDC2, KCNG1, LHX6, KCTD21, ACAD8, ZC3H7B, FMO4, MATN3,
MGARP, C2orf42, PCDHB4, B9D2, SEMA3C, NBDY, FZD2, HAUS5, USP24, SEC61B, FOXN2, CREBZF, GABRA5, PTPA, CNNM2, SLC30A1, CYLD, TRAPPC6B, KRT19, RRAS2, RXRA, RIOX2, KATNAL2, COX15, BTBD6,
CERCAM, CENPL, TDG, MAGT1, C18orf54, NSMCE2, SPIN1, PKM, IGF1R, BEAN1, USP35, H3C4, YJEFN3, HSBP1L1, MANF, HEATR5B

Decreased expression (145):
PODNL1 GUCY2D OXNAD1 ANKRD13B OPRL1 USF1 PDIA6 SIK1 MAPRE3 FGF23 RASL10A IGFBPL1 SLC28A1 RBM12B TP53TG5 TIE1 DHRS2 TPH2 METTL18 DIO1 CRYGB NCCRP1 SHBG KCNIP3 OR2AJ1
OTUB2 ITGAM CHRNA9 CTXN2 GRID1 AIF1 ITGB3 PLCD4 HSD11B1 GLIPR1L2 NFIX TMSB15C CSF1 SIX1 NPIPA6 HCLS1 PPP1R14C LOX STYXL2 EMILIN1 DENND2D PCDHB5 TOMM34 LY6G5B LOC102723564
ACAP3 ZFYVE19 KIAA1217 HLTF STAU2 ACER2 ACTRT3 KDM8 DIRAS1 CDC73 ACOX1 TIMM13 HBEGF TMEM234 CA4 EXOC6B ING2 C1QTNF7 ANKHD1 TRIM34 CEACAM1 XRCC5 TIGD7 GGCX IQSEC1
NECAP1 FMN1 BHLHE41 PDLIM3 LAYN ARID3A GUCD1 SYT16 SULF2 MGRN1 OBSCN DNAJB5 ZFP42 CACTIN SLC35A2 PHF3 RPP38 IPO9 IKBKB ABCB8 ZBTB34 RASA2 USP10 PASK NIBAN1
LIN37 RFESD RPIA PLPBP PMM2 NCS1 TMEM115 TAF15 BMAL2 RAB17 NPAT GCNT2 FAM162B BTN3A2 XPO4 PAMR1 TCEAL1 NFKBIL1 PNMA3 SIRPA CORO1A SURF6 TMEM178A CCDC39 RNF130
USB1 C1QL1 FERMT1 KCTD8 DPYS ERBB2 DACH2 CHCHD3 TAOK1 IFT43 RIT1 SUDS3 PBX3 ZNF664-RFLNA PCGF1 YDJC HARBI1 CFAP77 CCNG2 ERG
